CRCGN012_HEPG2_24H:J10
Homo sapiens, Harmonizome dataset Carcinogenome Chemical Perturbation Carcinogenicity Signatures

s,s'-1,4-dioxane-2,3-diyl o,o,o',o'-tetraethyl diphosphorodithioate 2.68 um perturbation at 24 h in HEPG2 (Carcinogenome)

Set type: small molecule perturbation
Association: gene-small molecule perturbation associations by differential expression of gene following small molecule perturbation
Measurement: gene expression by L1000 assay

Increased expression (38):
- PRR15L (proline rich 15 like)
- CBR3 (carbonyl reductase 3)
- TIAM1 (TIAM Rac1 associated GEF 1)
- ETS1 (ETS proto-oncogene 1, transcription factor)
- CHMP6 (charged multivesicular body protein 6)
- CSK (C-terminal Src kinase)
- NR3C1 (nuclear receptor subfamily 3 group C member 1)
- ADRB2 (adrenoceptor beta 2)
- JADE2 (jade family PHD finger 2)
- P4HTM (prolyl 4-hydroxylase, transmembrane)
- GSTZ1 (glutathione S-transferase zeta 1)
- MAMLD1 (mastermind like domain containing 1)
- RPL39L (ribosomal protein L39 like)
- NOTCH1 (notch receptor 1)
- PLCB3 (phospholipase C beta 3)
- BACE2 (beta-secretase 2)
- PPP1R13B (protein phosphatase 1 regulatory subunit 13B)
- NOSIP (nitric oxide synthase interacting protein)
- HOXA10 (homeobox A10)
- INPP4B (inositol polyphosphate-4-phosphatase type II B)
- SMARCD2 (SWI/SNF related BAF chromatin remodeling complex subunit D2)
- KLHL9 (kelch like family member 9)
- NUDT9 (nudix hydrolase 9)
- TBXA2R (thromboxane A2 receptor)
- MKNK1 (MAPK interacting serine/threonine kinase 1)
- PHKA1 (phosphorylase kinase regulatory subunit alpha 1)
- PRKCH (protein kinase C eta)
- CARMIL1 (capping protein regulator and myosin 1 linker 1)
- ABHD6 (abhydrolase domain containing 6, acylglycerol lipase)
- STAP2 (signal transducing adaptor family member 2)
- HERC6 (HECT and RLD domain containing E3 ubiquitin protein ligase family member 6)
- BAD (BCL2 associated agonist of cell death)
- CGRRF1 (cell growth regulator with ring finger domain 1)
- CCL2 (C-C motif chemokine ligand 2)
- CIAO3 (cytosolic iron-sulfur assembly component 3)
- FCER1A (Fc epsilon receptor Ia)
- DMTF1 (cyclin D binding myb like transcription factor 1)
- ADAM10 (ADAM metallopeptidase domain 10)

Decreased expression (22):
FBXL12 LDHD ST6GALNAC2 CCNB2 ZNF586 DNTTIP2 ITGB1BP1 YTHDF1 OXA1L DNAJA3 MAPK13 GNAS CDC20 MAP4K4 EGF PEG10 PDGFRL SLC7A5 TXNRD1 ZDHHC6 LOC124907782 DNAJB6
